# Up-regulated Genes In Pons Of ATXN3 KO Mice GSE117605

Organism: Mus musculus
Source: Enrichr library HDSigDB Mouse 2021
Set type: gene signatures collected for Huntington's disease research
Resource: https://www.hdinhd.org/

Genes (103):
- Pde4c (phosphodiesterase 4C, cAMP specific)
- Dusp28 (dual specificity phosphatase 28)
- Baiap3 (BAI1-associated protein 3)
- Lin28a (lin-28 homolog A)
- Skor1 (SKI family transcriptional corepressor 1)
- Trim47 (tripartite motif-containing 47)
- Serpina7 (serine (or cysteine) peptidase inhibitor, clade A (alpha-1 antiproteinase, antitrypsin), member 7)
- Niban3 (niban apoptosis regulator 3)
- Fdx1 (ferredoxin 1)
- Ly6h (lymphocyte antigen 6 family member H)
- Crb3 (crumbs family member 3)
- Slc37a1 (solute carrier family 37 (glycerol-3-phosphate transporter), member 1)
- Sema3f (sema domain, immunoglobulin domain (Ig), short basic domain, secreted, (semaphorin) 3F)
- Slc38a5 (solute carrier family 38, member 5)
- Tmem121 (transmembrane protein 121)
- Flvcr2 (feline leukemia virus subgroup C cellular receptor 2)
- Syt5 (synaptotagmin V)
- Nup188 (nucleoporin 188)
- Dxo (decapping exoribonuclease)
- Socs3 (suppressor of cytokine signaling 3)
- Orai1 (ORAI calcium release-activated calcium modulator 1)
- Hoxa4 (homeobox A4)
- F11r (F11 receptor)
- Parvg (parvin, gamma)
- Trpv4 (transient receptor potential cation channel, subfamily V, member 4)
- Ngb (neuroglobin)
- Arhgef16 (Rho guanine nucleotide exchange factor 16)
- Tor4a (torsin family 4, member A)
- Wnt5b (WNT family member 5B)
- Vegfc (vascular endothelial growth factor C)
- Ushbp1 (USH1 protein network component harmonin binding protein 1)
- Dok1 (docking protein 1)
- Fndc8 (fibronectin type III domain containing 8)
- Fgd2 (FYVE, RhoGEF and PH domain containing 2)
- Id1 (inhibitor of DNA binding 1, HLH protein)
- Mroh7 (maestro heat-like repeat family member 7)
- Emx1 (empty spiracles homeobox 1)
- Ifrd2 (interferon-related developmental regulator 2)
- Csrp2 (cysteine and glycine-rich protein 2)
- Lrrc73 (leucine rich repeat containing 73)
- Col8a2 (collagen, type VIII, alpha 2)
- Bst2 (bone marrow stromal cell antigen 2)
- Stc1 (stanniocalcin 1)
- Sorbs3 (sorbin and SH3 domain containing 3)
- Smim5 (small integral membrane protein 5)
- Cnih2 (cornichon family AMPA receptor auxiliary protein 2)
- Cebpb (CCAAT/enhancer binding protein beta)
- Rac3 (Rac family small GTPase 3)
- Vstm2l (V-set and transmembrane domain containing 2-like)
- Wdfy1 (WD repeat and FYVE domain containing 1)
- Amn (amnionless)
- Aplnr (apelin receptor)
- Pld6 (phospholipase D family member 6)
- Dpy30 (dpy-30, histone methyltransferase complex regulatory subunit)
- Igfbp2 (insulin-like growth factor binding protein 2)
- Dusp2 (dual specificity phosphatase 2)
- Btd (biotinidase)
- Hemk1 (HemK methyltransferase family member 1)
- Rhbdf2 (rhomboid 5 homolog 2)
- Mesp2 (mesoderm posterior 2)
- Cdk2ap1rt (cyclin dependent kinase 2 associated protein 1 retrotransposed)
- Rsad2 (radical S-adenosyl methionine domain containing 2)
- Rprml (reprimo-like)
- Hmgcs2 (3-hydroxy-3-methylglutaryl-Coenzyme A synthase 2)
- Cdca3 (cell division cycle associated 3)
- Ahrr (aryl-hydrocarbon receptor repressor)
- Scarf1 (scavenger receptor class F, member 1)
- Hdhd5 (haloacid dehalogenase like hydrolase domain containing 5)
- Uncx (UNC homeobox)
- Smagp (small cell adhesion glycoprotein)
- Tmem120b (transmembrane protein 120B)
- Crb2 (crumbs family member 2)
- P3h1 (prolyl 3-hydroxylase 1)
- Hoxb2 (homeobox B2)
- Tmprss11d (transmembrane protease, serine 11d)
- Helz2 (helicase with zinc finger 2, transcriptional coactivator)
- Plin5 (perilipin 5)
- Hmbs (hydroxymethylbilane synthase)
- Adra2b (adrenergic receptor, alpha 2b)
- Lrrc46 (leucine rich repeat containing 46)
- Inava (innate immunity activator)
- Rsph9 (radial spoke head 9 homolog (Chlamydomonas))
- Ccnd2 (cyclin D2)
- Rgs12 (regulator of G-protein signaling 12)
- Igsf9 (immunoglobulin superfamily, member 9)
- Prdx4 (peroxiredoxin 4)
- Dok3 (docking protein 3)
- Dlk2 (delta like non-canonical Notch ligand 2)
- Clec12b (C-type lectin domain family 12, member B)
- Ube2l6 (ubiquitin-conjugating enzyme E2L 6)
- Slamf7 (SLAM family member 7)
- Pkd2l2 (polycystic kidney disease 2-like 2)
- Sebox (SEBOX homeobox)
- Spint2 (serine protease inhibitor, Kunitz type 2)
- Thbs3 (thrombospondin 3)
- Nfil3 (nuclear factor, interleukin 3, regulated)
- Arrdc2 (arrestin domain containing 2)
- Themis (thymocyte selection associated)
- Tyk2 (tyrosine kinase 2)
- Sh3tc1 (SH3 domain and tetratricopeptide repeats 1)
- Hdac7 (histone deacetylase 7)
- Kcns2 (K+ voltage-gated channel, subfamily S, 2)
- Cenpp (centromere protein P)

Study: GSE117605
